Gene list: MIOS
Species: Homo sapiens
Database: Harmonizome dataset CM4AI KOLF21J CRISPRi Gene Perturbation Atlas
Description: missing oocyte, meiosis regulator, homolog (Drosophila).  (NCBI Entrez Gene Database, 54468)
Set type: gene perturbation
Association: gene-gene perturbation associations by differential expression of gene A following perturbation of gene B
Measurement: gene expression by RNA-seq

Increased expression (190):
TNS4, CTRC, OR52H1, COLEC10, SLC6A2, MYO7A, EGFLAM, SDHAF2, ABCC9, UPK3B, TMEM212, COL19A1, SYCP2, SLC22A14, CYP26C1, PLCXD3, RS1, RPS16, SPINK6, TRIM17, BIRC3, ANKRD34A, HCRTR2, NUGGC, ATP1B4,
GABRA4, ASB12, ARHGAP36, PDE7B, GJB3, KRT20, OR2B6, HES7, SON, GLUD2, FGL2, MAGEA3, GGT6, DMP1, NXPE2, FRG2C, C3AR1, ZNF726, PTH1R, LOC114841035, SEPTIN14, ATP5F1A, ANGPTL8, CFAP65, DERPC,
LORICRIN, MEIOSIN, MAJIN, TUBB8B, OR52P1, ZNF593OS, LRRC8C-DT, SF3B1, ABCC11, SCN10A, OLAH, CXCL16, CACNA1S, IL3, CCR8, NR0B1, VCX3A, MS4A5, KL, HTR3B, KCND2, OR52E5, OR52E4, MYL10, XKR3,
TRIM31, CIMIP7, LCN12, PLA1A, LCNL1, SOWAHA, PCDHGB4, CIDEC, B4GALNT2, FIGLA, OR1B1, INSM1, PRSS57, SUN3, PAGE4, RGS2, POU3F2, PAGE2B, FUT6, CTAGE15, EFCAB3, ITGB7, KISS1, IL13, VWA3B,
IFNL4, EPGN, DRD2, APOC2, HK3, CDH19, PKDREJ, TAS2R50, CDHR5, GLOD5, IL9R, FUT5, MT1A, CACNG3, SPACA3, CYP4B1, FAM81B, CCDC83, S100A5, MYO1A, FGF8, HMX3, NMUR2, TPH1, MPP4,
HMX1, GPR101, GOLGA8N, NR2F2, ZNF324B, KCNA2, MEIS1, LYPD2, TMEM86B, CEACAM21, FGF10, ASCL2, COPZ2, BCL2A1, C1QTNF6, ENTREP1, GON7, LANCL3, CD300A, DRAM2, IARS2, KCTD8, RBFOX1, PLCB2, LEKR1,
ZCCHC14, NMU, OTUD1, UQCRC2, RRAS2, FMO3, PNLIPRP1, TBC1D17, SF3B6, ELL2, CMTM8, PPP2R2B, PARS2, RAMAC, TMEM9, TMEM115, PLCB3, SWT1, NRDC, BTBD8, RP9, PDHX, ZNF607, RPS18, TPST1,
GOLM2, ZNF280C, GM2A, TXNL4B, HMGN2, NAXD, CPNE4, KHDC4, CAMKK1, ZNF292, TENT2, NKAIN2, AFDN, RNF214, SLC20A2

Decreased expression (103):
SHISA3, TSPAN9, CAPN11, GTF3C1, BCAR1, LRRTM2, HMGCR, SYDE2, STARD4, SLC8A2, MDM2, ZNF396, ADAM28, C1orf167, MASP1, C1QTNF2, MACROH2A1, ZNF697, KYAT3, KDM4B, CLNS1A, BMERB1, SOX30, GADL1, F2,
OR2AT4, CABCOCO1, HSPB6, H3-7, SCIN, ADAMTSL5, MEI1, CXCL14, ZAR1L, LURAP1L, CTXND1, CHRND, TMPRSS4, BSND, SLC2A9, SLC2A5, EPPIN, PAX9, LGR6, SYTL5, ANKRD61, GFI1B, VSTM1, HTR1B, KLHDC8A,
FAM177B, PRRX1, KCNA7, WNT4, MB, KLHL25, ACACA, PLAT, RAE1, CFL2, TRAF3, EIF1B, RIBC2, SLC37A4, TRMU, NDUFAF3, SYTL2, GDAP1, KCNN3, IGBP1, ARHGAP32, SLC15A3, EPHA8, G3BP2, ZNF689,
FOXD3, ZFP2, SPICE1, MZF1, UEVLD, PLEC, DLGAP5, RPRM, KIF25, ARPC2, TMEM131L, SNRPG, GPR146, ZNF830, DOK4, NRIP3, TET2, GNPAT, SLC31A2, TTBK1, PAQR6, EPHA5, TEX11, PIK3R3, CDCA7L,
UIMC1, MAPK10, XXYLT1
